Organism: Homo sapiens
Source: Enrichr library LINCS L1000 Chem Pert
Set type: genes differentially expressed after treatment with a drug or compound
Resource: https://clue.io/

Up-regulated or higher (129):
- HBB (hemoglobin subunit beta)
- NOTCH1 (notch receptor 1)
- DNAH6 (dynein axonemal heavy chain 6)
- NOX4 (NADPH oxidase 4)
- PLXNA1 (plexin A1)
- PTPRC (protein tyrosine phosphatase receptor type C)
- C19orf53 (chromosome 19 open reading frame 53)
- ERLIN1 (ER lipid raft associated 1)
- KLHL21 (kelch like family member 21)
- FOXC2 (forkhead box C2)
- PRDX6 (peroxiredoxin 6)
- WSB2 (WD repeat and SOCS box containing 2)
- EPOR (erythropoietin receptor)
- CA12 (carbonic anhydrase 12)
- CLPX (caseinolytic mitochondrial matrix peptidase chaperone subunit X)
- EPS8L2 (EPS8 signaling adaptor L2)
- CPD (carboxypeptidase D)
- DPM2 (dolichyl-phosphate mannosyltransferase subunit 2, regulatory)
- IFNA14 (interferon alpha 14)
- CLEC7A (C-type lectin domain containing 7A)
- GRN (granulin precursor)
- TANK (TRAF family member associated NFKB activator)
- OAS1 (2'-5'-oligoadenylate synthetase 1)
- FLJ42627 (uncharacterized LOC645644)
- PRPF18 (pre-mRNA processing factor 18)
- TLCD3A (TLC domain containing 3A)
- DBH (dopamine beta-hydroxylase)
- NKAPD1 (NKAP domain containing 1)
- NSDHL (NAD(P) dependent 3-beta-hydroxysteroid dehydrogenase NSDHL)
- DLGAP1 (DLG associated protein 1)
- TCP11L1 (t-complex 11 like 1)
- WNT7A (Wnt family member 7A)
- DMWD (DM1 locus, WD repeat containing)
- APOE (apolipoprotein E)
- AASS (aminoadipate-semialdehyde synthase)
- REEP4 (receptor accessory protein 4)
- REG1CP (regenerating family member 1 gamma, pseudogene)
- BTN2A2 (butyrophilin subfamily 2 member A2)
- BATF (basic leucine zipper ATF-like transcription factor)
- HUNK (hormonally up-regulated Neu-associated kinase)
- GP6 (glycoprotein VI platelet)
- CDC25B (cell division cycle 25B)
- CALU (calumenin)
- PDK3 (pyruvate dehydrogenase kinase 3)
- STIMATE (STIM activating enhancer)
- RGS5 (regulator of G protein signaling 5)
- NPHP4 (nephrocystin 4)
- IFT122 (intraflagellar transport 122)
- CAPN11 (calpain 11)
- PTN (pleiotrophin)
- APC2 (APC regulator of Wnt signaling pathway 2)
- C5 (complement C5)
- CYTH1 (cytohesin 1)
- CCL25 (C-C motif chemokine ligand 25)
- DICER1 (dicer 1, ribonuclease III)
- ADH5 (alcohol dehydrogenase 5 (class III), chi polypeptide)
- EIF5A (eukaryotic translation initiation factor 5A)
- CLN8 (CLN8 transmembrane ER and ERGIC protein)
- PRCP (prolylcarboxypeptidase)
- SOX11 (SRY-box transcription factor 11)
- TMEM97 (transmembrane protein 97)
- CDHR1 (cadherin related family member 1)
- RADX (RPA1 related single stranded DNA binding protein, X-linked)
- RFX1 (regulatory factor X1)
- JUN (Jun proto-oncogene, AP-1 transcription factor subunit)
- DMP1 (dentin matrix acidic phosphoprotein 1)
- CBFA2T2 (CBFA2/RUNX1 partner transcriptional co-repressor 2)
- TAPBPL (TAP binding protein like)
- RBM15B (RNA binding motif protein 15B)
- MEST (mesoderm specific transcript)
- COL1A1 (collagen type I alpha 1 chain)
- RPA1 (replication protein A1)
- CALM3 (calmodulin 3)
- PHGDH (phosphoglycerate dehydrogenase)
- PTPN21 (protein tyrosine phosphatase non-receptor type 21)
- PKLR (pyruvate kinase L/R)
- ABCA4 (ATP binding cassette subfamily A member 4)
- HNF4G (hepatocyte nuclear factor 4 gamma)
- CAPN10 (calpain 10)
- C11orf71 (chromosome 11 open reading frame 71)
- HOXB8 (homeobox B8)
- IL22RA1 (interleukin 22 receptor subunit alpha 1)
- NPEPL1 (aminopeptidase like 1)
- B9D2 (B9 domain containing 2)
- HSP90B1 (heat shock protein 90 beta family member 1)
- PRKAR1A (protein kinase cAMP-dependent type I regulatory subunit alpha)
- HSPH1 (heat shock protein family H (Hsp110) member 1)
- EDDM3B (epididymal protein 3B)
- SLC2A6 (solute carrier family 2 member 6)
- ID4 (inhibitor of DNA binding 4)
- CEP104 (centrosomal protein 104)
- MELK (maternal embryonic leucine zipper kinase)
- ST8SIA3 (ST8 alpha-N-acetyl-neuraminide alpha-2,8-sialyltransferase 3)
- ZNF586 (zinc finger protein 586)
- PLXDC1 (plexin domain containing 1)
- APOA1 (apolipoprotein A1)
- ITGB5 (integrin subunit beta 5)
- EDA2R (ectodysplasin A2 receptor)
- NAXD (NAD(P)HX dehydratase)
- TCF12 (transcription factor 12)
- RNF34 (ring finger protein 34)
- CIZ1 (CDKN1A interacting zinc finger protein 1)
- DCAF11 (DDB1 and CUL4 associated factor 11)
- PAX4 (paired box 4)
- GULP1 (GULP PTB domain containing engulfment adaptor 1)
- ARHGAP28 (Rho GTPase activating protein 28)
- TAF4 (TATA-box binding protein associated factor 4)
- CCDC59 (coiled-coil domain containing 59)
- PTPN22 (protein tyrosine phosphatase non-receptor type 22)
- PLCE1 (phospholipase C epsilon 1)
- OR10H2 (olfactory receptor family 10 subfamily H member 2)
- SPAG7 (sperm associated antigen 7)
- SIRT3 (sirtuin 3)
- FAIM (Fas apoptotic inhibitory molecule)
- EN1 (engrailed homeobox 1)
- CEP72 (centrosomal protein 72)
- RREB1 (ras responsive element binding protein 1)
- PTK2B (protein tyrosine kinase 2 beta)
- CFH (complement factor H)
- AGTR2 (angiotensin II receptor type 2)
- ERG (ETS transcription factor ERG)
- CHRDL1 (chordin like 1)
- KDM4A (lysine demethylase 4A)
- DFFB (DNA fragmentation factor subunit beta)
- ADCYAP1 (adenylate cyclase activating polypeptide 1)
- DAP (death associated protein)
- ARHGAP33 (Rho GTPase activating protein 33)
- AKAP8L (A-kinase anchoring protein 8 like)
- HNRNPA3 (heterogeneous nuclear ribonucleoprotein A3)

Down-regulated or lower (70):
CYP3A43 PTPRK FASTKD2 ADAM3A STAT5B ASGR1 BLOC1S1 CCHCR1 AP1S1 ZNF821 SMNDC1 GGA1 CAPNS1 RBM6 BLNK AGPAT1 OXCT1 ELK4 C2 COPB2 BCLAF1 LYRM9 CRB1 CDKN2D ARAP2
CLINT1 APOC2 FBP2 QTMAN AKT1 AGK PAK4 CD27 PTPN6 B4GALT7 DDX3X ARHGEF17 JADE2 NRAS CLEC1B HESX1 MAPKAPK2 CHN2 DSP MYL9 FGFR2 HADHB FBN1 TMCO1 BAD
BCL7A CABIN1 RXYLT1 NPC1 ALDH9A1 CAPRIN1 ARHGAP25 EPO BCAT1 ALDOA LILRB3 INF2 BMP7 ING1 MRPL19 FKBP4 RASGRF1 CCNC ADAMTS2 DPP6

Set: CPC007 VCAP 6H-BRD-K60870698-10.0
